Set: GSE178532 2 V 0 CISPLATIN HUMAN
Species: Homo sapiens
Database: Enrichr library RummaGEO DrugPerturbations 2025
Study: GSE178532
Set type: genes differentially expressed after treatment with a drug or compound
Resource: https://rummageo.com/

Up-regulated or higher (793):
DNAAF3 NUDT12 RGS19 HLA-DRA TBC1D8B CLBA1 SPIRE2 KIF7 ATP9A HSPA12A SLC12A7 ARHGEF3 MUC3B HLA-DPA1 TRIM7 EGFL7 WTIP MNX1 RAB3D MEAK7 EPHX2 PFKFB2 PHF21A KRTAP5-11 ZBTB25
FYCO1 ABLIM2 TNFAIP2 SLC45A4 OR2L3 DNMT3A YEATS2 GLB1L2 TCTN2 CD40 MYH14 DAG1 CGN MGAT4A IQCN CEP250 HS3ST1 FBXO17 RNF43 PRDM1 LRFN3 DLX4 ADORA2A SGPL1 TNK1
P4HB RIMKLA RNF207 SEMA3G ANKRD65 CCM2L KCNIP3 TP73 RETREG3 APOBEC3G SLC37A3 TPCN2 SHANK2 GNAL RNF128 SCAMP5 PACS1 PLD2 OR2L2 NUPR1 ZNF224 ALDH3B1 SPRR2A VTN RAB3IL1
OSBPL1A GNAZ FAT4 SLC6A16 PAQR7 CIITA CACNB3 KCNC3 CUEDC1 CPLX1 ATP11A NINL SLC5A3 ABCG1 RTN4R GRTP1 ADA MCM5 SLC29A4 PNKD PTP4A3 PTPRH SLC25A23 CYSTM1 PARD6G
OGDHL PCSK4 CDHR3 ZNF488 ZNF397 SLC2A11 MNMIP1 CTAGE8 OR1L8 NPHP4 PTGFRN KRT15 SLC35E2B UNC93B1 LXN ITGA2 ADAM11 CDK5R2 HR IGFBP3 MALL FCHO1 GARNL3 IQCE PRICKLE2
EPOP ADAM12 IGSF3 VPS11 SLC6A3 SRCIN1 LRRC3 NKAIN4 TMEM8B APOC2 ARK2C BACE2 PELP1 SMPDL3B MATCAP2 WSB1 FPGT LAPTM4B DOC2A ETV6 CLIP3 RTL8A PRKCG ARL10 LY6E
RALGAPA2 TACSTD2 EEIG1 TMEM170B DOCK6 SEPTIN3 PFN2 KNDC1 SNX18 PPP4R4 KIF20B CHEK2 ATOH8 SCO2 PLEKHB1 ZNF514 PDE2A TJP3 EDA EMID1 CCDC92 MMP24 HAS3 CYTH1 NUDT17
CIMAP1C IFFO2 ASPNAT DPEP1 MCM7 COL1A2 MMP15 NLGN2 SERPINA3 INSIG2 CILP2 HDAC6 LRRC4B SPEF2 NPTXR RADIL GPRC5B RPRM NWD1 HCN2 TMEM63C DHRS3 SGSM2 LHFPL3 GAREM2
CCDC87 ISYNA1 MYBL2 KCNK15 DMKN NFATC1 MTA3 FRRS1 ADAP2 COL6A2 FBXO6 DNASE1 UNC119 NAA40 CPNE2 RTN4RL2 COLEC12 MID2 OR2A42 PGC GNAO1 FBN3 EPPK1 GNPDA1 FBXO16
GP6 TRPM4 ZNF7 PLEK2 PACSIN2 TNRC18 THBD PRDM16 CIMAP3 HAGHL PRSS53 CXADR GPNMB PPFIA3 TMEM125 MDGA2 ERFE GNG11 CDK20 FOXJ2 SECTM1 DEPP1 TMEM229B LLGL2 VIPAS39
FAM78A ICOSLG ANKDD1A GJB3 HELZ2 ITM2C ULK1 FNBP1L ANKRD63 FAM53B CYB561 ALDH1A3 CSPG5 PELI3 BBC3 TNS3 C1QTNF1 SERPINA4 PITPNM2 ERBB2 ZFHX2 ACADS MVP HSPG2 CXCL16
ITGB4 JAG2 SLC47A1 PYGL AIF1L PLSCR4 FAM3A CACNG7 EVL NALF2 OSBP2 TP53I11 WWC3 IFI27 BUB1B-PAK6 TUBB8 MED25 CCDC40 BAIAP2L1 SEPTIN5 ABI2 CLASP1 PLEKHF1 MATN2 HLA-DOA
ACD ADGRL1 TCF7L1 PXDN RNF19A TFCP2L1 HLA-C GPRC5A ZBTB46 TBC1D26 NYAP1 KCNC4 TFPI2 PLIN2 TSPAN33 MAP4K2 ANXA4 SYP PLEKHS1 GNG7 NBEAL2 TOM1L2 HS1BP3 ADAM28 APOBEC3C
VGLL4 ZNF687 ABCA2 TAGAP HLA-DRB3 SIX3 SLC37A1 C2orf72 PRKX TLE6 A4GALT DECR2 ZFP64 PCBD1 PARD6B BMP4 GDAP1L1 RTKN GRK3 ACCS SMAD9 TRIM29 FAM174B FN3K PCMTD2
UACA SYT15 CPNE7 MRPS6 ITGA2B PRR5 BCORL1 NPAS2 DDX17 HOXB3 NATD1 RXRA SLC6A8 CYP2S1 FOXK1 CARMIL2 VAV1 SLC43A2 RHBDL2 BLK MRC2 DARS1 NAGA RAB6B RHOU
RIPOR3 GABRE PLPP2 LDHD DNAH11 WNT9A DENND3 CBX6 STEAP2 PRR36 RASD2 EBF4 PIKFYVE CAMSAP3 IGLON5 CYP27C1 PGAP2 ACOT13 DRC11 CHST4 DMTN SLC30A3 CD22 MDGA1 C8orf58
ZNF235 ZKSCAN7 MCM6 ARHGEF35 KCNAB2 ALDH1L2 MAP3K14 NTNG2 LITAF IMPA2 GARIN5A NBPF3 CLUL1 SEZ6L2 DBNDD1 MAGED4 MCF2L2 PODXL2 PTK7 TGM2 ID1 MASP1 KDM6A HDAC11 GRAMD1B
ANKH LSR STMN3 XPNPEP1 PPP2R2C P2RX2 SF3B2 AKAP5 ABTB2 EHF EEF1A2 NMNAT3 NIPAL1 ACADVL NLRP2 TMPRSS2 CHD6 PMEPA1 FANK1 C3orf18 USP18 TTC7A RIPK4 IL11RA PGGHG
ID2 USP51 ADCY9 MYOM3 SLITRK4 BIN1 MAGEH1 PLXNA1 TXNRD1 MPV17 C2CD4C OAS3 PHYKPL SORL1 LAMP3 VAX2 PTPRE PORCN KLHDC7B ELFN2 DYRK1B CCDC24 RDM1 ESPL1 ZBTB7C
THRA TCF24 SNX8 DAB2IP FAM241B ZNF219 MEIS3 CEP295NL PDZK1IP1 MBNL2 CEP170B MAPK15 TMEM67 PIAS2 SLC66A2 MIDEAS LIPI PCDH1 PALM EZH1 ASMTL PTPRJ OAS1 PRAG1 TOP1MT
EFHC2 TRIM66 SMOX PTK2B DAAM1 CFAP46 CIMAP1A TRIM73 ANGPTL4 GYG2 SHANK3 RALGPS1 TNFRSF21 GAD1 PDGFB SOX12 DIRAS1 SLC17A7 ALAS1 SEPTIN6 CEMIP B4GALNT1 PLCG2 CNNM2 FKBP2
CERS1 ACACB PIGZ SUSD2 SELENON HOXA13 RIN3 GXYLT2 GPSM1 ITGAM TSPYL5 BIK CCDC3 ZDHHC1 TNFRSF1B E2F2 VSIR PCBP3 BCAM PIK3AP1 FZR1 ACVR2B CLMN GJB4 SLC45A1
ALG12 SLC39A11 FAM222B ZNF175 B4GALNT4 PDK3 METAP1 P4HA2 FA2H RAD50 NLRX1 CEBPA AMN1 CPT1A SEC14L4 APOBEC3D DTX3 HOMER2 ACTR3C GYS1 TXNIP CFAP263 RTL6 ZDHHC24 FCGBP
CAMK1D SPTBN5 TGFB1 SACK1H SEMA4G LIMD1 RNF24 ST3GAL4 EHD2 P2RX4 FAM20C VSIG10L TBKBP1 ARHGEF4 RASA4 HLA-DRB4 C6orf132 ADRA2C TBC1D9B MAPK8IP2 WNK2 RAB42 H2BC5 BCL9L PLEKHH1
MYO5B FLVCR2 CELSR1 AFAP1L2 BBS1 SLC25A42 PDXK SIX5 H3-4 C11orf71 TERT HOMEZ YPEL1 PANX2 NDRG2 RBM43 SUN1 INPP4B CUL7 GOLGA7B CLDN11 FAM171A2 MST1R SMAD2 PNMA2
OVOL1 OPRL1 CAMK2B ULK2 KDM4C ADAMTSL2 ANKRD33B MXD4 TMPRSS3 TMEM164 ITPR3 ZDHHC11 CLDN3 NEDD9 VSTM4 CABLES2 ACOT11 GARRE1 IFT140 DIP2B KDM3A LONP1 RORA SCAMP4 EDN2
HLA-B ACKR3 DDR1 PIR BARX1 PFKFB3 BRSK2 ETDC TNFSF9 HEMK1 SLC13A3 YPEL3 COL6A1 MXI1 LHPP CTSV CAPRIN2 VCAM1 PWWP2B FBXO44 FGD3 GSE1 LCN2 TMC5 PITX1
FMNL2 GATA6 DNPH1 SLC29A2 PDE9A SYNGAP1 DIPK1B ADAM22 FKBP15 LMX1B MINK1 MAP3K11 GALNT14 ASS1 EHD3 GABARAPL1 CASK BAIAP3 NDUFC1 CACNA2D1 DMAP1 RFLNA TGFA ASPHD1 ZSWIM4
IL22RA1 DUOXA2 SLC46A1 ANO7 USP19 ARRB1 RNF44 APLP1 MAP1LC3A KREMEN1 IRF5 AHNAK2 MAPT RARG WASF3 ZNF512B TFDP2 CSF1 FAM43A SYT15B CDC42BPG CDC42BPA LARGE2 DNAH2 PPL
BTBD2 GALNS PLD4 MKRN1 FLNB MYADM ALPK2 TBX2 WDR59 RNF130 BMP8B DRC10 PSAPL1 TRIM24 HLA-DRB1 CNKSR1 ZFP3 ARHGAP24 KL EML1 FZD7 C3 DLK2 RASSF10 ST3GAL5
MSH5 MORN1 METRNL FCMR RIMS3 CSGALNACT1 LONRF2 GAA TMEM86A TFR2 SFXN3 KCNQ4 CELSR2 REPS2 NUP210 SLC12A5 BCL6 CCL2 LRP3 MPP2 PTPRF MEGF6 FRMD8 STX6 GRIK4
TSSK6 NUMBL EPHA10 ADIRF MARK4 GRAMD4 JOSD2 REC8 RAB17 PHF12 RASSF2 HTR1D RAP1GAP UBE2H EPB41L1 ARL4C L3MBTL1 SOCS6

Down-regulated or lower (873):
AADAT, AAGAB, AASS, ABHD16A, ABHD5, ACADM, ACBD7, ACLY, ACSL3, ACSL4, ACSS3, ACTR3, ACTR8, ADAM15, ADAMTS1, ADAMTS3, ADGRG1, ADI1, ADO, ADSS2, AFF3, AJUBA, AK1, AK5, AK6,
AKAP12, AKR1B10, ALDH9A1, AMIGO2, ANAPC10, ANAPC7, ANKRD13A, ANKRD13C, ANKRD18A, ANO10, ANP32B, ANTXR2, ANXA2, ANXA6, AOX1, AP2S1, APEH, APPL2, APTX, ARAP1, ARAP2, ARHGAP18, ARHGAP30, ARHGAP40, ARHGDIB,
ARHGEF2, ARHGEF26, ARID5B, ARPC2, ARPC5, ARPC5L, ARSJ, ASAH2B, ASPH, ASTN1, ATE1, ATP10A, ATP13A2, ATP1A2, ATP6V1B2, ATP6V1D, AUNIP, AURKA, AVEN, B3GALNT1, BABAM1, BAZ1A, BCCIP, BDH1, BEND7,
BMP2, BMPR1B, BNIP2, BOLA3, BORA, BTBD3, BTBD6, BUB3, C10orf88, C11orf98, C12orf75, C1orf122, C2CD5, C9orf40, CACYBP, CADPS2, CALM1, CAMK4, CAPN2, CASP3, CBR3, CCDC107, CCDC190, CCDC43, CCDC50,
CCDC66, CCDC69, CCDC90B, CCN3, CCND3, CCNH, CCT2, CCZ1B, CDC123, CDC26, CDC5L, CDC6, CDCA3, CDIN1, CDK2, CDK4, CDKL1, CELF2, CEMIP2, CENPE, CENPN, CENPU, CEP20, CEP55, CEP63,
CEP85L, CEP97, CFH, CHML, CHRDL1, CHST14, CHST2, CHSY3, CHUK, CINP, CIP2A, CLCN4, CLIC1, CLMP, CLTB, CMKLR2, CMSS1, CNN3, CNTNAP1, COBLL1, COL8A1, COMMD1, COMMD3, COMMD7, COPS2,
COPS3, CORO1C, CORO2B, CPEB2, CPSF2, CRADD, CREB5, CREM, CRYBG1, CSE1L, CSRNP2, CSRP1, CSTF2T, CSTF3, CTPS1, CUL3, CUTA, CXCR4, CYP2J2, CYP2R1, CYRIB, CZIB, DBF4, DCAF13, DCBLD1,
DCTN2, DDA1, DDIAS, DDX10, DDX46, DDX5, DEK, DEPDC1, DERL2, DHCR24, DHX36, DIAPH3, DNAJA2, DNAJB11, DNAJC1, DNAJC6, DNAJC7, DNAJC9, DNER, DNMT3B, DOLK, DONSON, DPF3, DPH7, DPYSL3,
DSCC1, DTNA, DUSP4, DYNC1I1, DYNC1LI1, DYSF, E2F7, ECHDC1, ECI2, EDNRB, EED, EEF1E1, EFEMP1, EIF2B3, EIF2S1, EIF2S2, EIF4A1, EIF4A2, EIF4E3, EMC7, ENPP1, EPHA5, EPHX4, ESAM, ESYT1,
ETF1, EVA1A, EXO1, EXOG, EXOSC8, EXPH5, F2RL1, F2RL2, FAABTP, FABP5, FADD, FADS2, FAM107B, FAM13C, FAM24B, FARSB, FAT3, FAXC, FBXW2, FCN3, FDCSP, FDFT1, FDPS, FERMT2, FERRY3,
FEZF1, FGB, FGF1, FGF5, FGF9, FHIP1A, FIG4, FILIP1L, FLRT2, FLRT3, FOXA2, FOXP1, FRG1, FRMD5, FST, FUCA2, FXR2, FYCO1, FYN, FYTTD1, FZD8, G0S2, GABPB1, GABRA3, GALNT3,
GALNT6, GAS2L3, GBP1, GCNT2, GDF11, GDI2, GFOD1, GGCT, GGNBP2, GHITM, GINS4, GJA1, GLIPR1, GLMN, GLRX3, GLTP, GLUL, GMCL1, GMDS, GMNN, GMPS, GNG2, GOLGA8G, GOPC, GPAT3,
GPHRA, GPN1, GPR3, GPSM3, GPX1, GPX8, GSDME, GTF2F2, GTF3C6, GTPBP10, GTPBP8, H3-3B, HAS2, HAUS2, HAUS8, HCLS1, HDAC2, HHIP, HHLA1, HMGA2, HMGB1, HMGN5, HNRNPA0, HNRNPA1, HNRNPA2B1,
HNRNPAB, HNRNPC, HNRNPD, HNRNPDL, HNRNPF, HNRNPM, HS6ST3, HSP90AB1, HSPA14, HTRA1, ICAM3, ICMT, IDI1, IFFO1, IFI16, IFRD1, IGFBP7, IGFBPL1, IKZF2, IL11, IL7, INIP, INPP5A, INSIG1, IRAK4,
ISCU, ITGB2, ITGB8, IVNS1ABP, JADE1, JAG1, JAK2, KBTBD8, KCNK1, KHDRBS3, KIF14, KIF20B, KIF23, KIF2A, KLF12, KLHL2, KLHL5, KMT5A, KPNA2, KRTAP9-6, LACTB2, LANCL3, LAPTM5, LARP1B, LARP4B,
LDHB, LDLR, LEF1, LGR4, LHFPL5, LIFR, LIG4, LMO4, LPAR1, LPL, LPXN, LRP12, LRP1B, LRR1, LRRC8C, LRRCC1, LRRFIP2, LSM8, LYAR, LYRM2, MACROH2A1, MAD2L1, MAGEA6, MAGEC1, MAML3,
MAN1A1, MAOA, MAP2K1, MAP7D3, MAPK14, MAPKAPK2, MAPKAPK3, MARS1, MCAT, MCCC1, MCU, MED12, MEI4, MEMO1, METAP2, METTL13, MFAP3L, MFSD1, MFSD2A, MGST1, MID1IP1, MITF, MKX, MLKL, MLXIPL,
MMP1, MMP14, MMP16, MOCS1, MOXD1, MPC1, MPG, MPP4, MPV17L2, MRFAP1, MRPL17, MRPL18, MRPL35, MRPL38, MRPL41, MRPL42, MRPL50, MRPL58, MRPS10, MRPS18B, MRPS23, MRPS35, MRPS7, MSH2, MSRA,
MSRB3, MT1M, MTARC1, MTCH1, MTERF3, MTHFD1, MTO1, MUSK, MVK, MYCT1, MYL1, MYLIP, MYO5C, NAA50, NALF1, NANS, NAP1L3, NAP1L4, NBPF15, NCAPG, NCOA4, NCOR2, NDP, NDUFAF1, NDUFAF2,
NDUFAF4, NEGR1, NEXN, NFIB, NGRN, NHSL1, NLGN1, NME7, NOL11, NOL7, NPR2, NR2F1, NR3C2, NRBF2, NRGN, NRK, NRROS, NSMCE4A, NSUN6, NTF3, NTMT1, NTNG2, NUAK1, NUDC, NUDT15,
NUDT16, NUDT16L1, NUDT19, NUDT5, NUF2, NUP107, NUP88, NUSAP1, OAZ1, OBI1, OGFRL1, OPN3, OR2AG1, ORC5, OSTF1, OVCH2, OXCT1, OXNAD1, OXSR1, PA2G4, PABIR1, PABIR2, PAGE5, PALLD, PANK2,
PAQR3, PARVA, PBDC1, PBK, PCDH7, PCDH9, PCDHA13, PCDHA4, PCNX4, PCSK9, PCYT2, PDCD10, PDCD1LG2, PDCD2, PDCD7, PDE1C, PDGFC, PDLIM5, PDLIM7, PEA15, PEAR1, PELI2, PELO, PFDN4, PGBD1,
PGM2, PHACTR1, PHF10, PHGDH, PHLDA2, PID1, PIGK, PIGY, PINK1, PITPNC1, PITRM1, PKNOX1, PLCE1, PLD5, PLEKHA6, PLEKHO1, PLGRKT, PLS3, PM20D2, PNMA1, PNPLA8, PNPO, PNRC2, POLDIP2, POLE3,
POLR3C, POLR3K, PPA1, PPARG, PPFIA2, PPID, PPM1B, PPP1CC, PPP2CA, PPP2R3A, PPP2R3C, PPP3CB, PPY, PRDM8, PRDX5, PRIM1, PRIM2, PRKRA, PRMT6, PRPF38B, PRR11, PRSS12, PSAT1, PSMA4, PSMD5,
PSMD7, PTN, PTPMT1, PTPN13, PUSL1, PYURF, QSOX1, RAB23, RAB27A, RAB30, RAB32, RAB38, RAB8B, RAD51AP1, RAD54B, RAI1, RAN, RANBP9, RANGAP1, RAP1B, RAP1GDS1, RAPGEF3, RASD1, RASSF8, RBM8A,
RBMX, RBPMS, RCAN2, RDH11, REEP5, RELN, REXO2, RFC5, RFTN1, RHOC, RHOJ, RIC8B, RIMS2, RMC1, RMDN3, RNF115, RNF144B, RNF34, ROBO1, RPF1, RPGR, RPL15, RPL6, RPP30, RPS6KL1,
RPUSD1, RRM1, RRP36, RSL24D1, RSRC2, RSU1, RTCB, RTF2, RTRAF, RWDD4, RXYLT1, RYR2, SACK1D, SAE1, SAMD5, SARS1, SBDS, SCD, SCFD2, SCLT1, SCN5A, SDCBP, SEC22B, SEMA3A, SEMA7A,
SERPINA2, SERTAD4, SESN3, SET, SFPQ, SFXN2, SGO1, SH2B3, SH3BGRL2, SH3BGRL3, SH3RF1, SHCBP1, SHISA3, SHLD2, SHMT2, SIX1, SKA2, SKA3, SKP1, SLAIN1, SLAMF7, SLC16A7, SLC22A15, SLC22A3, SLC25A16,
SLC25A21, SLC25A24, SLC25A3, SLC25A4, SLC26A7, SLC39A8, SLC44A5, SLC4A1AP, SLC4A4, SLCO1B3, SLIT2, SLITRK5, SMARCA4, SMC4, SMC6, SMTN, SMYD2, SNAI2, SNAPC1, SNRNP48, SNRPD3, SNTB1, SNX24, SNX7, SOAT2,
SOCS2, SORCS3, SOX2, SP140, SPANXB1, SPDEF, SPDL1, SPG21, SPNS1, SPRED3, SPTLC3, SRP19, SRPK1, SRPX, SRSF1, ST3GAL6, ST6GALNAC5, STAMBPL1, STARD4, STARD8, STEAP1, STK17A, STK39, STPG1, STS,
STX2, STYK1, SUCLG2, SUPT16H, SUPT4H1, SURF4, SWAP70, SYNJ2, TACC1, TAF1A, TAF5, TBC1D12, TBCC, TCF19, TDG, TDP1, TENT5B, TENT5C, TERF2IP, TFAM, TGFBR2, THAP12, THBS2, TIGAR, TIGD2,
TIMM17A, TIMM23, TIPRL, TLK2, TLR4, TMEM11, TMEM154, TMEM156, TMEM165, TMEM215, TMEM71, TMPO, TMPRSS4, TMX4, TNFRSF12A, TNFRSF19, TNNC1, TNS1, TOMM20, TOMM34, TOMM6, TOR1A, TOR3A, TOX, TPM3,
TPM4, TRAPPC12, TRDMT1, TRIAP1, TRIB3, TRIM59, TRIM6-TRIM34, TRIQK, TRIR, TRMT6, TRPC3, TSEN15, TSPAN14, TSPAN3, TSPAN5, TTF1, TTL, TTLL11, TTLL7, TUBA1B, TUBA1C, TUBA4A, TUBB4B, TUBGCP3, TXNDC5,
UBE2D3, UBE2E3, UBE2I, UBE2L3, UBE2N, UBR7, UBXN8, UCHL3, UNC13D, UPF3A, UQCRB, USP46, UST, UTP11, UTP18, VAMP4, VCF1, VEPH1, VIM, VRK1, VTA1, WBP4, WDR1, WDR37, WDR72,
WFS1, WSB2, WTAP, XRCC5, XRCC6, YWHAE, YWHAH, YWHAZ, ZBED5, ZBTB2, ZCCHC18, ZDHHC21, ZDHHC3, ZDHHC6, ZFAND1, ZNF22, ZNF280B, ZNF521, ZNF699, ZNF804A, ZNF85, ZWILCH, ZWINT
